Set: CPC006 NCIH596 6H-dexamethasone-10.0
Species: Homo sapiens
Database: Enrichr library LINCS L1000 Chem Pert
Set type: genes differentially expressed after treatment with a drug or compound
Resource: https://clue.io/

Up-regulated or higher (82):
- CCNF (cyclin F)
- SORBS3 (sorbin and SH3 domain containing 3)
- EID1 (EP300 interacting inhibitor of differentiation 1)
- ACO2 (aconitase 2)
- TRIM13 (tripartite motif containing 13)
- PTPN21 (protein tyrosine phosphatase non-receptor type 21)
- CTDP1 (CTD phosphatase 1)
- IL16 (interleukin 16)
- CDK17 (cyclin dependent kinase 17)
- ADRA2B (adrenoceptor alpha 2B)
- NUFIP1 (nuclear FMR1 interacting protein 1)
- FBXL6 (F-box and leucine rich repeat protein 6)
- CNOT3 (CCR4-NOT transcription complex subunit 3)
- ADGRE5 (adhesion G protein-coupled receptor E5)
- ZNF287 (zinc finger protein 287)
- KLK10 (kallikrein related peptidase 10)
- EHD2 (EH domain containing 2)
- FGF14 (fibroblast growth factor 14)
- ATP2B2 (ATPase plasma membrane Ca2+ transporting 2)
- ARFIP1 (ARF interacting protein 1)
- ZNF443 (zinc finger protein 443)
- ASPH (aspartate beta-hydroxylase)
- CCDC59 (coiled-coil domain containing 59)
- PREPL (prolyl endopeptidase like)
- CPSF7 (cleavage and polyadenylation specific factor 7)
- EBAG9 (estrogen receptor binding site associated antigen 9)
- SEC22B (SEC22 homolog B, vesicle trafficking protein)
- GRIK1 (glutamate ionotropic receptor kainate type subunit 1)
- CNOT8 (CCR4-NOT transcription complex subunit 8)
- ENTREP3 (endosomal transmembrane epsin interactor 3)
- APBA1 (amyloid beta precursor protein binding family A member 1)
- ATP5PO (ATP synthase peripheral stalk subunit OSCP)
- AVEN (apoptosis and caspase activation inhibitor)
- AKR1C3 (aldo-keto reductase family 1 member C3)
- ALDOB (aldolase, fructose-bisphosphate B)
- ATF4 (activating transcription factor 4)
- IGSF9B (immunoglobulin superfamily member 9B)
- ZFAND5 (zinc finger AN1-type containing 5)
- PKLR (pyruvate kinase L/R)
- ADRA2A (adrenoceptor alpha 2A)
- AP1M2 (adaptor related protein complex 1 subunit mu 2)
- SYK (spleen associated tyrosine kinase)
- BCL2L1 (BCL2 like 1)
- PDE4DIP (phosphodiesterase 4D interacting protein)
- ING1 (inhibitor of growth family member 1)
- PPIB (peptidylprolyl isomerase B)
- CCDC91 (coiled-coil domain containing 91)
- CDC14A (cell division cycle 14A)
- EAF2 (ELL associated factor 2)
- DBH (dopamine beta-hydroxylase)
- ITPR1 (inositol 1,4,5-trisphosphate receptor type 1)
- DPT (dermatopontin)
- ESR1 (estrogen receptor 1)
- NPHP4 (nephrocystin 4)
- PRCP (prolylcarboxypeptidase)
- TRPM3 (transient receptor potential cation channel subfamily M member 3)
- CCL17 (C-C motif chemokine ligand 17)
- ORC1 (origin recognition complex subunit 1)
- ARID5B (AT-rich interaction domain 5B)
- SNX6 (sorting nexin 6)
- ABI2 (abl interactor 2)
- CNOT6 (CCR4-NOT transcription complex subunit 6)
- DNASE1L1 (deoxyribonuclease 1 like 1)
- CRIPT (CXXC repeat containing interactor of PDZ3 domain)
- PCGF2 (polycomb group ring finger 2)
- GTF2H2B (general transcription factor IIH subunit 2B (pseudogene))
- PTPN13 (protein tyrosine phosphatase non-receptor type 13)
- IFI44L (interferon induced protein 44 like)
- PPID (peptidylprolyl isomerase D)
- LILRB3 (leukocyte immunoglobulin like receptor B3)
- C11orf71 (chromosome 11 open reading frame 71)
- ASXL2 (ASXL transcriptional regulator 2)
- PHC1 (polyhomeotic homolog 1)
- INF2 (inverted formin 2)
- HNRNPA3 (heterogeneous nuclear ribonucleoprotein A3)
- CAPZA2 (capping actin protein of muscle Z-line subunit alpha 2)
- LGI1 (leucine rich glioma inactivated 1)
- RAB27A (RAB27A, member RAS oncogene family)
- C1orf35 (chromosome 1 open reading frame 35)
- IQCH (IQ motif containing H)
- TCF12 (transcription factor 12)
- EPS15 (epidermal growth factor receptor pathway substrate 15)

Down-regulated or lower (86):
- HUNK (hormonally up-regulated Neu-associated kinase)
- ARHGAP22 (Rho GTPase activating protein 22)
- AURKA (aurora kinase A)
- CAPNS1 (calpain small subunit 1)
- ITPK1 (inositol-tetrakisphosphate 1-kinase)
- C1orf56 (chromosome 1 open reading frame 56)
- CMAS (cytidine monophosphate N-acetylneuraminic acid synthetase)
- SH3BP5 (SH3 domain binding protein 5)
- CGGBP1 (CGG triplet repeat binding protein 1)
- CALM1 (calmodulin 1)
- H2BC8 (H2B clustered histone 8)
- JPT2 (Jupiter microtubule associated homolog 2)
- ZNF79 (zinc finger protein 79)
- CDC40 (cell division cycle 40)
- LHX1 (LIM homeobox 1)
- CARMIL1 (capping protein regulator and myosin 1 linker 1)
- CACNB2 (calcium voltage-gated channel auxiliary subunit beta 2)
- AOAH (acyloxyacyl hydrolase)
- TM4SF1 (transmembrane 4 L six family member 1)
- LOX (lysyl oxidase)
- CD4 (CD4 molecule)
- APOB (apolipoprotein B)
- IFNA2 (interferon alpha 2)
- ZNHIT6 (zinc finger HIT-type containing 6)
- PAGR1 (PAXIP1 associated glutamate rich protein 1)
- FAM234B (family with sequence similarity 234 member B)
- ENPP1 (ectonucleotide pyrophosphatase/phosphodiesterase 1)
- ACSBG1 (acyl-CoA synthetase bubblegum family member 1)
- ERVMER34-1 (endogenous retrovirus group MER34 member 1, envelope)
- ANKRA2 (ankyrin repeat family A member 2)
- DDX19A (DEAD-box helicase 19A)
- ARHGAP19 (Rho GTPase activating protein 19)
- CDC14B (cell division cycle 14B)
- GYS1 (glycogen synthase 1)
- CDH4 (cadherin 4)
- ZSCAN12 (zinc finger and SCAN domain containing 12)
- CLDN7 (claudin 7)
- CALHM2 (calcium homeostasis modulator family member 2)
- APEH (acylaminoacyl-peptide hydrolase)
- NR3C1 (nuclear receptor subfamily 3 group C member 1)
- CPOX (coproporphyrinogen oxidase)
- KLHL26 (kelch like family member 26)
- ATG12 (autophagy related 12)
- MTCL1 (microtubule crosslinking factor 1)
- CEP135 (centrosomal protein 135)
- CASP10 (caspase 10)
- ZNF783 (zinc finger protein 783)
- CLPTM1 (CLPTM1 regulator of GABA type A receptor forward trafficking)
- COPS7B (COP9 signalosome subunit 7B)
- HUS1 (HUS1 checkpoint clamp component)
- ANAPC5 (anaphase promoting complex subunit 5)
- CCDC15 (coiled-coil domain containing 15)
- FAM149A (family with sequence similarity 149 member A)
- CDKN1C (cyclin dependent kinase inhibitor 1C)
- ARHGAP35 (Rho GTPase activating protein 35)
- CTRB2 (chymotrypsinogen B2)
- EPAS1 (endothelial PAS domain protein 1)
- HMOX1 (heme oxygenase 1)
- EIF1AX (eukaryotic translation initiation factor 1A X-linked)
- NRG1 (neuregulin 1)
- AP3S2 (adaptor related protein complex 3 subunit sigma 2)
- CALY (calcyon neuron specific vesicular protein)
- ARSD (arylsulfatase D)
- ASGR2 (asialoglycoprotein receptor 2)
- BRCA2 (BRCA2 DNA repair associated)
- VIPAS39 (VPS33B interacting protein, apical-basolateral polarity regulator, spe-39 homolog)
- BAZ2A (bromodomain adjacent to zinc finger domain 2A)
- ARHGAP33 (Rho GTPase activating protein 33)
- EFCAB11 (EF-hand calcium binding domain 11)
- ASMT (acetylserotonin O-methyltransferase)
- ATN1 (atrophin 1)
- BCLAF1 (BCL2 associated transcription factor 1)
- ERAP1 (endoplasmic reticulum aminopeptidase 1)
- GNL3L (G protein nucleolar 3 like)
- BCL2L10 (BCL2 like 10)
- CDKN2D (cyclin dependent kinase inhibitor 2D)
- MX2 (MX dynamin like GTPase 2)
- NPR2 (natriuretic peptide receptor 2)
- EN1 (engrailed homeobox 1)
- GRN (granulin precursor)
- ARMH3 (armadillo like helical domain containing 3)
- ZNHIT2 (zinc finger HIT-type containing 2)
- FKBP1A (FKBP prolyl isomerase 1A)
- MYBL2 (MYB proto-oncogene like 2)
- FAM149B1 (family with sequence similarity 149 member B1)
- MVB12B (multivesicular body subunit 12B)
